Organism: Homo sapiens
Source: Harmonizome dataset LINCS L1000 CMAP Chemical Perturbation Consensus Signatures
Set type: small molecule perturbation
Association: gene-small molecule associations by differential expression of gene following small molecule perturbation
Measurement: gene expression by L1000 assay

Increased expression (251):
EPHB4, ATP5F1D, MTTP, SNRPF, RHOB, SHISAL1, PAFAH1B1, ALDOB, PKIG, PHB2, ASGR1, ORM1, BHMT2, SLC2A2, EGFL7, OGDHL, XPNPEP2, ARHGAP6, BAAT, PCP4, CAMK2N1, ATF5, F2, FABP1, SERPINC1,
CCDC85B, NR1I2, PAH, CHRD, SREK1IP1, MUC3A, ITGA1, GPR162, MLXIPL, PDXK, COL18A1, EDNRA, IL1RN, NR1I3, COPS7A, G0S2, AGGF1, ABCG5, NR0B2, APOC2, FOLR3, A1CF, SLC8A2, SULT2A1, THPO,
ADGRG3, ITIH2, MSL1, RASGRP2, HNF4A, AHSG, TM4SF20, MRPL46, AOC3, APOA1, AMBP, ASIC4, MMP9, SFN, GNA12, SLC34A1, F9, TAF1, POGLUT2, OLFM4, KRAS, ESF1, RAB23, UGT2B4, ARHGAP35,
CIAPIN1, PRM2, MYO5A, EMILIN1, GCKR, CRYBB1, GRK6, KLF7, CYP4F2, TLE2, RNPS1, ADM2, ANGPTL2, EGLN2, APOC3, SMARCE1, WDR82, SUCLG1, AQP9, CYP3A4, PPCDC, CDO1, CLDN5, ADGRE2, RMND5B,
MMP2, NELL1, ALDH4A1, ZNF512B, MRGBP, BMP8A, SOX15, COL5A1, CDC34, GPD1, RHCG, KIFC3, LUM, ALKBH4, DAPK3, CUX2, APOM, SPHK1, NID1, G6PC1, RPRM, CYP7A1, ZNF444, PGM5, KRT6A,
HIP1R, HPD, IL33, FASTK, HAO1, PROC, ARFRP1, SVIL, ACOX2, PMM2, CAPZB, SHBG, MSC, COL4A2, DEXI, FAM153A, PRKAR1B, PLG, COL3A1, COA7, CFHR5, TSPAN4, CERT1, ZNF148, CCDC9,
AURKAIP1, APOA2, ALB, DDIT3, NOL11, TEX14, RALGDS, TRIM17, FKBP14, SH3GL2, SLC5A2, APOB, FPR2, CPN2, SLC22A7, PLSCR4, LMTK1, SLC25A11, VEGFB, HSD11B1, CRX, SMTN, CLDN15, B4GALT2, SERPIND1,
COL1A1, CYP2C9, BASP1, ACACB, MST1, COL4A1, ABCA2, SGTA, CERK, GRM1, PIK3R2, CRTC1, F12, SERPINF2, CD28, FBXL2, NELFB, CRHR1, C1R, CEP63, OXCT2, AGXT, FXYD6, SCAND1, CYP4A11,
OPCML, NUBP2, PFN1, TIMM13, GBX1, RAB31, CFHR4, IGFALS, RDH5, IL24, COL1A2, WASL, PTMS, PPARA, TSSC4, ABHD17A, TEX30, AKR7A2, MIR124-1HG, CYP4F3, CLUH, HR, OGFR, TRAPPC14, CXCL6,
TTR, HIC1, TUBA4A, MASP2, RHOT2, SOD3, TACO1, ANGPT1, RALA, RGN, ZEB1, FGF7, IQGAP2, NR2F1, ALAS1, NRG1, AGRN, VTN, ICOSLG, AFM, SLC30A3, NOP14, PTRH2, SLC66A2, SRPK2,
MRPL4

Decreased expression (248):
NUCB2, FIG4, EPRS1, L3MBTL1, AGMAT, UBE2A, FRMD4A, PIP, FDFT1, LRPAP1, PTTG1IP, HLA-DQB2, YWHAB, GLRX, ALDH5A1, ADCYAP1R1, GPR75, TSPYL1, MBD1, UBE4A, CDK2, TOMM20, TLR2, NAAA, CIITA,
ELOVL5, MAN2B2, GP2, PDIA6, RNASET2, HLA-DMA, HLA-DQA1, PPT2, POM121L2, ADCY7, CA5B, CLN3, NKTR, SMIM14, PCNX2, PEX7, HACD2, NSF, SNX29, UBR7, OVGP1, PLEKHS1, TSPY1, RPL4, SCTR,
TTC39A, HLA-DOB, HLA-C, CFAP44, EZH1, SLC29A3, PGRMC1, HMBOX1, HLA-DPA1, DCAF4, CLIC4, ZNF83, CEP41, SYBU, CYP2J2, ME1, ABCA12, KLF8, LPAR3, NAGA, ATP2C2, SF3B1, MPPE1, PATJ, SMAD9,
TMED10, RASGRF1, SLC9A7, HHAT, XPO1, ITPR2, MYBPC1, EGLN3, MYH6, ARSD, ALDH3B2, ANAPC5, VPS26A, ATM, TTC13, CST5, USP24, OR1A1, MYOF, GPATCH8, CDH1, REPS1, ALDH18A1, CSNK2A2, CCDC7,
HCP5, SIPA1L1, DRICH1, NUDT13, TDP1, DCLRE1C, BIRC3, TTC21B, HTATIP2, SNX19, SEC31A, TBX19, PRSS12, TMEM97, COPB2, MTHFD2, SEC14L1P1, BTBD18, CREG1, LINC01278, MYB, HOXB5, SMPDL3B, LPO, NBR1,
ACSM1, NUP88, CELSR1, IL20RA, DPYSL2, TADA2A, GNRH1, CSE1L, HLA-DRB6, CST6, FBXW10B, SLC66A1, HERC3, EIF4G2, IDH1, ZNF682, CD207, PHAF1, HRC, MBL1P, PDE4DIP, PRKG2, EXD2, SIDT1, PROP1,
PHB1, NR3C2, PREP, PDCD6IP, BTNL2, ACSF2, PTDSS1, TOB1, GSTT2, CD8A, PDCD4, DHX8, ARF1, PPT1, LRRC59, AMBN, SEMA6D, SEL1L, PPP2CA, ACSBG1, HOXB2, G3BP1, TBX10, CNGB3, CD180,
MYOC, DHRS2, PIGT, JPT2, BCL11A, SLC39A8, ASTN1, HLA-F, APOD, EMP2, PKP2, AP2B1, SPIB, UBE2C, PAFAH2, ANOS1, PRAMEF11, SCAMP3, CBX1, SLC5A7, SHTN1, KAT7, RPA1, ALCAM, SLC46A3,
CREB3L2, PIR, ANXA2P2, RPS5, GRAMD2B, ATP6V1H, IL37, NPY6RP, UFC1, CRKL, AP3B2, FAT1, WIF1, MAP2K6, ZSCAN9, TRAPPC2, KCTD9, METTL3, PLEKHA8P1, GOLGA2P5, BLCAP, MCCC1, MBTD1, ARHGEF26, CD33,
NOD2, LAMP2, CER1, H2BC9, PBX3, KIF13A, ZNF195, HSD17B4, DCLK2, ERMAP, ARHGAP32, DOCK10, MTNR1A, RBM39, PPME1, SLC9A6, MCCC2, BTF3, CCDC28A, ZBTB24, ABCA4, EP400, BANK1

Set: BRD-K28079391
